Organism: Mus musculus
Source: Enrichr library Gene Perturbations from GEO
Set type: genes differentially expressed after knockdown, knockout, mutation or overexpression of the named gene
Resource: http://www.ncbi.nlm.nih.gov/geo/

Up-regulated or higher (241):
2010204K13Rik 2410006H16Rik 9130401M01Rik Actb Adh5 Adsl Ahcy Aldoa Armcx1 Atp5f1d Atp5mc3 Bag1 Bhlhe40 Bloc1s2 Bnip3 Bsg C1qbp Cad Canx Capn2 Cbr3 Ccng1 Cct2 Cct7 Cd81
Cdkn1a Cebpz Cldn6 Clic1 Col4a1 Col4a2 Cops8 Cox5b Ctsd Ctsl D2Ertd173e Ddias Ddit4 Ddx1 Ddx3x Degs1 Dennd2c Dap3 Dnajb11 Dnmt1 Dnmt3a Dppa5a Eda2r Eef1a1 Eef2
Efhc2 Eif3d Eif3f Eif3k Emc4 Eno1b F2rl1 F3 Fat1 Fau Fbl Fkbp9 Fscn1 Fst Gapdh Gar1 Gask1b Gja1 Gldc Glud1 Gm10335 Gm10401 Gm10709 Gm12508 Gm13363
Gm13430 Gm16374 GM19420 Gm2897 Gm4076 Gm5643 Gm6402 Gm6756 Gm7536 Gm8225 Gorasp2 Gpi1 Gtse1 H19 Hmox1 Hnrnpm Hsp90ab1 Hsp90b1 Impact Klf10 Klhl13 Krt18 Krt19 Krt8 Krtcap2
Lama1 Lamb1 Lamp1 Ldha Lgals3 Lmnb1 LOC100503055 LOC100505168 LOC630855 Lsm14b Mars1 Mcts2 Mdh2 Mrps18b Mt1 Mybbp1a Myl6 Ndufs3 Ndufv1 Ndufv3 Nfyc Nhp2 Nip7 Nme2 Nsun2
Orc6 Pabpc1 Pabpc4 Park7 Pbdc1 Pcbp1 Pdgfra Peg10 Pgk1 Phf5a Pkm Pomp Pou5f1 Ppia Ppib Ppp1cc Prickle3 Prmt1 Prmt5 Prpf8 Prpsap1 Psmb5 Psmd14 Pth1r Ptma
Rack1 Rlim Rnf169 Rnf187 Romo1 Rpl10 Rpl10a Rpl13 Rpl14 Rpl17-ps10 Rpl18 Rpl18a Rpl19 Rpl23 Rpl23a Rpl24 Rpl28 Rpl3 Rpl32 Rpl36 Rpl36al Rpl6 Rpl7 Rpl7a Rplp0
Rplp1 Rplp2 Rps10 Rps14 Rps16-ps2 Rps18-ps6 Rps23 Rps26 Rps27rt Rps3a1 Rps4x Rps6-ps4 Rps7 Rps8 Rpsa Rragc Rrm2 Rsl24d1 Rtca Rtcb Ruvbl2 S100a11 Scd1 Sec61g Serp1
Serpinh1 Set Slc19a2 Slc25a3 Slirp Snrpd2 Snx17 Sparc Sqstm1 Srp19 Srsf5 Ssr2 Tcp1 Tfdp1 Thbd Timm23 Tipin Tkt Tmx1 Tomm34 Tomm5 Trim28 Trp53inp1 Tsr1 Tuba1b
Tubb6 Txnrd1 U2af1 Uba52 Ubxn1 Ufc1 Upp1 Uqcrfs1 Utp20 Vdac1 Ybx3 Ywhah Zfp518a Zmat3 Zmpste24 Zrsr2-ps1

Down-regulated or lower (359):
Gpc4, Tcfl5, Pttg1ip, Tex30, Eif1a, Cpsf7, Thbs1, Pdcd4, Sox2, Erh, Klf4, LOC100504949, Haus3, GM20249, Swi5, Rpl35a, Slc25a20, Gtf2a2, Metap1, Abcd3, Mtf2, Rtraf, 2500002B13Rik, Tmem126a, Rpl22l1,
Isg20l2, Pam16, Atp5pd, Zfp317, Commd10, Zmym1, Sgk1, Tmem256, Srsf3, Hmces, Cripto, Fyttd1, LOC106740, Tuba1a, Dync1i2, Rpl9, Atp6v1f, Tet2, Rnd3, Rpl38, Ctnnal1, H2az1, Smc4, Trappc2l, Paip2,
Ppp1r12a, Atp6ap2, Cox5a, Tasor, Pgrmc1, Snhg6, Acvr2a, 9430025N12Rik, Malat1, Hnrnph1, Ppig, Uxt, LOC100044627, Plcb3, Thumpd1, Rpl15, Ajuba, Aimp1, GM3601, Cip2a, Mcts1, Grpel1, Zfp280b, Bud31, Ect2,
Cnot4, Kpna2, Ndufc1, Macroh2a2, Zfp960, Gm6788, Fubp3, Rps27a, Rere, Nlk, Fam98a, B2m, Larp1, Cdc5l, Eif1ad8, Magoh, Rgs19, Cks2, Nudt4, Ppp2r2a, Zdbf2, Ctcf, Pfas, Tmem64, Rps27l,
Zfp57, Ppil4, LHFP, Plekhf2, Cnot7, Stmn1, Id2, Usp9x, Btf3, Srpk1, Sem1, Csnk2b, Rbm7, Egr1, Tex10, Anp32a, Cdkn1b, Sdhd, Frg1, Cyb5a, Rapgef2, Dnaja1, Atp5pf, Epc2, Ube2q2,
Ooep, Dynlrb1, Tab3, Atp11b, Nnt, Cdk2ap1, Birc5, Eif1ad6, Ppp2r5a, Ezh2, Adam9, Cdh1, Rps12, Ivns1abp, Mdc1, Ndufaf2, Spp1, Pdgfc, Ndufa3, Naa20, Fmnl2, Zic2, Bnip3l, Calm1, Txlng,
Psmc4, Zfp936, Nucleolin, Prim1, Nap1l4, Hmgb1, Grb10, Gadd45a, Pdpk1, Zscan4a, Polr2h, Hk2, Bex1, Sod2, Hmgb2, Uqcrb, Tcstv2c, Gsk3b, Picalm, Nedd8, Cobl, Pim1, Zfp600, Atp5po, Jpt2,
Smtnl2, Usp17la, Lgals1, Pcnp, Kdm2b, Ankrd13a, GM19586, Hmga2, Pros1, Cldn12, Urod, Rsl1d1, Ephx2, Ly75, Wtap, Cyc1, AU018091, Pebp1, Prps1, Ndufb5, Rpl39-ps1, Ankrd28, Sinhcaf, Dbf4, Mymx,
Gm14434, Zic3, LOC100045848, Mcl1, Spink1, Ca2, Amotl2, Smim14, Noct, Rpl39l, Baz2a, Ubb-ps, Rps20, Dusp1, Gm3150, Snrpf, Ciao2a, Slbp, Taf5, Rhpn2, Pcbp2, LOC100505062, Tubb2a, Akr1b1, Rpl31,
Ube2e1, Psip1, Uchl3, Malsu1, Rpl4, Dnajb9, Polr2i, Nanog, Erdr1x, Psenen, Plrg1, Dctpp1, Psmb7, Hikeshi, Tceal9, Snrpb2, Phf13, Ube2a, Asns, Hint2, Cth, Llph, Rfc4, Ctps1, Hspe1,
Eras, Tent4b, Crabp1, Ndufa2, Hnrnpa3, Rbms1, Phpt1, Tab2, Meioc, Ccdc43, Lefty2, Gsta4, Arfip1, Pnp, Ampd2, Tma7, Snrpd1, Lyplal1, Alyreffm10, Hmgn2-ps1, Uqcrh, 4930579G24Rik, Ifitm2, Cbfb, Gdf3,
Evi5, Morc1, Mylpf, Srsf6, Mb21d2, Nr0b1, Lsm5, Luc7l3, Psmd8, Smim15, Sgf29, Pim3, Ppp1ca, Ube2c, Gpbp1, Snrnp27, Calm2, Pim2, Zbtb44, Hells, Lyrm4, Phlda2, Tsc22d1, Zfp423, Wasf1,
Cfdp1, E430010N07Rik, Mex3b, Hnrnpul1, Gng5, Eef1b2, Sfxn3, Gm12191, Uba3, Gm2710, Fxyd6, Gm11847, Clk1, Stmn2, Mael, Pawr, Serbp1, Socs3, Ncam1, Slc7a3, Gm4596, Ifi30, B230337E12Rik, Faim, Tubb2b,
Slc38a4, Hnrnpa0, AF067061, Akap8, Cacybp, Gpbp1l1, Dek, Slc71a2, Rbpj, Gm10269, Ifitm1, Chordc1, Spry2, Yipf5, Sgo2a, Slc2a1, Prps1l3, 1110038B12Rik, Rexo4, Ubqln4, GM6453, Carnmt1, BC080696, Zfp36l1, Pacsin2,
Tmsb4x, Vasp, Epb41l4a, Dnajc15, Zbtb11, Zcchc8, Hacd3, Abcc4, Apex1

Gene set: Gsk3b KO mouse GSE27395 sample 1806
Study: GSE27395
